CRCGN013_HEPG2_24H:D06
Homo sapiens, Harmonizome dataset Carcinogenome Chemical Perturbation Carcinogenicity Signatures

tretinoin 1.26 um perturbation at 24 h in HEPG2 (Carcinogenome)

Set type: small molecule perturbation
Association: gene-small molecule perturbation associations by differential expression of gene following small molecule perturbation
Measurement: gene expression by L1000 assay

Increased expression (22):
PPARG, UBQLN2, CIAO3, CEBPA, NSDHL, HOXA5, NFKBIA, PACSIN3, PDLIM1, DYNLT3, KLHDC2, ECH1, GPER1, GFOD1, SIRT3, DDX42, HMOX1, SFTPB, LOC122526780, PARP2, DDIT4, VAV3

Decreased expression (32):
- GNAS (GNAS complex locus)
- DUSP6 (dual specificity phosphatase 6)
- INPP1 (inositol polyphosphate-1-phosphatase)
- TNFRSF21 (TNF receptor superfamily member 21)
- SUPV3L1 (Suv3 like RNA helicase)
- ST6GALNAC2 (ST6 N-acetylgalactosaminide alpha-2,6-sialyltransferase 2)
- SLC2A6 (solute carrier family 2 member 6)
- VAT1 (vesicle amine transport 1)
- HSPB1 (heat shock protein family B (small) member 1)
- IARS2 (isoleucyl-tRNA synthetase 2, mitochondrial)
- FABP5 (fatty acid binding protein 5)
- USP6NL (USP6 N-terminal like)
- TLCD3A (TLC domain containing 3A)
- MVP (major vault protein)
- LDHD (lactate dehydrogenase D)
- IER3 (immediate early response 3)
- SLC35F2 (solute carrier family 35 member F2)
- TM9SF3 (transmembrane 9 superfamily member 3)
- CDC20 (cell division cycle 20)
- GLRX (glutaredoxin)
- OXA1L (OXA1L mitochondrial inner membrane insertase)
- S100A4 (S100 calcium binding protein A4)
- CCNB1 (cyclin B1)
- CHMP4B (charged multivesicular body protein 4B)
- PCNA (proliferating cell nuclear antigen)
- LMTK1 (lemur tail kinase 1)
- DRAP1 (DR1 associated protein 1)
- MED15 (mediator complex subunit 15)
- ERO1A (endoplasmic reticulum oxidoreductase 1 alpha)
- FAT1 (FAT atypical cadherin 1)
- UGDH (UDP-glucose 6-dehydrogenase)
- SLC7A5 (solute carrier family 7 member 5)
